Organism: Homo sapiens
Source: Harmonizome dataset LINCS L1000 CMAP Signatures of Differentially Expressed Genes for Small Molecules
Set type: small molecule perturbation
Association: gene-small molecule associations by differential expression of gene following small molecule perturbation
Measurement: gene expression by L1000 assay

Increased expression (15):
- HLA-DQA1 (major histocompatibility complex, class II, DQ alpha 1)
- TDO2 (tryptophan 2,3-dioxygenase)
- SNX10 (sorting nexin 10)
- MGLL (monoglyceride lipase)
- ARPP19 (cAMP regulated phosphoprotein 19)
- TNFSF10 (TNF superfamily member 10)
- DST (dystonin)
- CXCL13 (C-X-C motif chemokine ligand 13)
- CD59 (CD59 molecule (CD59 blood group))
- BASP1 (brain abundant membrane attached signal protein 1)
- ENPP2 (ectonucleotide pyrophosphatase/phosphodiesterase 2)
- SLC2A5 (solute carrier family 2 member 5)
- NT5DC2 (5'-nucleotidase domain containing 2)
- MNDA (myeloid cell nuclear differentiation antigen)
- 1060P11.3

Decreased expression (13):
ALB, THBS1, PDGFD, SCGB1D2, ADH1B, IL1R1, OLFM4, PLN, C7, GPX7, TF, ROBO1, TGFBR2

Gene set: BRD-K90912239_5-bromo-4-chloro-2-(4-methoxybenzamido)benzoic acid KUC107296N_A375_6.0_h_10.0_um
